# Trioxsalen

Organism: Homo sapiens
Source: Enrichr library LINCS L1000 Chem Pert Consensus Sigs
Set type: genes differentially expressed after treatment with a drug or compound
Resource: https://maayanlab.cloud/sigcom-lincs/#/Download

Up-regulated or higher (246):
ACAA2, ADAT1, AHNAK, AKR1B10, ALCAM, ALDH1A1, ALDH3A1, ALDH9A1, ALPP, ANAPC5, ANP32A, ANPEP, ANXA1, ANXA4, ANXA5, AP1S2, APLP1, ARHGEF10, ARNT2, ASPM, ATG3, BAD, BASP1, BCL11A, BEX1,
BID, BTBD3, CALB1, CCNB1, CD40, CDK14, CDKN1C, CENPE, CES1, CHMP4A, CIAO3, CIAPIN1, CIRBP, CLDN1, CLIC4, CLNS1A, CMPK1, COBL, COPS7A, CPOX, CPS1, CPVL, CRP, CSK, CYP11A1,
CYP11B2, CYP1B1, CYP2E1, DCTD, DDX3X, DERA, DSC3, DSG3, EED, EFNB3, EHD3, EIF2S3, EIF5, EIF5A, ELF5, ELK3, ELP1, ENPP2, EPHB4, ERBB2, ERGIC2, ETFA, F12, FABP6, FAM171A1,
FANCI, FANCL, FBXO9, FCN3, FDXR, FGA, FGB, FGFR3, FGL1, FIS1, FMO3, FOLR1, FXYD2, GAB2, GABBR1, GABRP, GC, GINS1, GINS4, GLIPR1, GMPR2, GNL3, GNS, GPX1, GRB14,
GSTA1, GTF3A, HAL, HCK, HLA-DRA, HOPX, HOXC6, HSP90AA1, HSPA14, HSPA2, HSPH1, HTATIP2, IARS2, IFI16, IFRD2, IFT57, IMPDH1, INTS13, ITIH1, ITIH3, KCTD12, KRT17, KRT7, KRT81, LDB2,
LDHB, LGR5, LMO2, LY6D, LYZ, M6PR, MAFB, MCM10, MDFIC, MELK, METAP2, MFSD1, MIS18A, MME, MNAT1, MNDA, MRE11, MRPS7, MSLN, MT1M, MUC6, MYRF, NACC2, NCF2, NDRG2,
NDUFAF1, NEK2, NEK7, NETO2, NOTCH3, NPEPL1, NPTN, NT5DC2, NTS, NUDT9, NUP85, OIP5, OPN3, P3H2, PACSIN3, PALLD, PALMD, PAPSS1, PAQR6, PBX1, PCNA, PDGFRA, PFKM, PIK3C2B, PLK2,
PLLP, PLSCR3, POSTN, PPFIBP2, PPIF, PPOX, PPT1, PRDX3, PSCA, RAB11FIP1, RAB27A, RAB3B, RAG1, RAPGEF2, RASSF2, RBM3, RFC3, RGS2, RNH1, RPIA, RPS4Y1, RTCA, RXRA, RXYLT1, S100P,
SASH1, SEPHS1, SET, SFRP1, SGK1, SHC1, SIRPA, SKP2, SLC23A2, SMCO4, SNAP23, SOX10, SPINK1, SPP1, STAG3, STRAP, TACSTD2, TBC1D4, TCAF1, TCP1, TESC, TFCP2, TGM2, THAP11, TIMM17B,
TJP1, TMEM123, TMEM223, TMEM45A, TMT1A, TNFSF10, TOR1A, TPPP3, TSPYL5, UBE2E3, UBE2G2, UPK1B, VAPB, VRK1, WASHC4, WBP11, WNK1, YBX3, ZMAT3, ZMPSTE24, ZNF106

Down-regulated or lower (247):
ACE2, ACKR3, ACSL3, ACSL5, ACSS3, ADD1, AKAP12, ALDH1A3, ALOX5AP, AMPH, ANKRD10, AOC1, AP2A2, ARMCX1, ASL, ASPN, AVL9, AZGP1, BAG3, BAG6, BCL10, BHLHE40, BRD2, CBLL1, CBR3,
CCL4, CD38, CD69, CDA, CDKN2A, CEACAM1, CEACAM6, CEACAM7, CFB, CH25H, CHODL, CIB1, CLDN3, CLEC2B, CLTB, COL18A1, COMP, CORO1A, CPA3, CSNK1D, CTH, CTSK, CXCL11, CXCL14, CYP51A1,
DCTN4, DCUN1D4, DDIT3, DDIT4, DHCR7, DIPK1A, DKK1, DLD, DNAJB9, DNAJC12, DNMBP, DUSP5, EDNRA, EEF1A2, ELOVL5, ESR1, FAM193A, FAM8A1, FASN, FBXL12, FCGBP, FCMR, FKBP11, FLRT3, FMO5,
FOSL1, FRS2, G0S2, G6PD, GEM, GFPT2, GNA13, GOLPH3L, GRAMD4, GREB1, GULP1, HDAC9, HERC5, HERPUD1, HLA-B, HLA-C, HMGCS1, HMOX1, HPGDS, HSD17B7, IFI35, IFI44, IFI44L, IFIT1, IFITM1,
IFITM2, IFITM3, IGFBP6, IKZF1, IL11, IL13RA2, IL6ST, INSIG1, IRF7, IRS1, ISG15, ISG20, JARID2, JCHAIN, JMJD6, JUND, KDM7A, KLF10, KLF2, KLF9, KLHDC2, KRT19, LAPTM4B, LAPTM5, LASP1,
LCK, LCN2, LCP1, LEPROTL1, LGALS3BP, LHFPL2, LIF, LPIN1, LTF, LYPD1, MAOB, MATN2, MCUR1, MED13L, MGAT4A, MICB, MMP3, MSMO1, MTA1, MYO1D, NAMPT, NBL1, NFIL3, NGRN, NKX3-1,
NOSIP, NRCAM, NRIP1, NRIP3, NSDHL, NT5E, OLFM4, OSR2, PCK1, PCK2, PCOLCE2, PDE4DIP, PDGFRL, PDLIM3, PDPN, PDZRN3, PER1, PFKFB3, PGGHG, PHLDA2, PIK3R1, PITPNC1, PLA2G2A, PLAT, PLAUR,
PMP22, POPDC3, PRG2, PRKAR2B, PROM1, PRPF3, PRR5, PTPRC, PUF60, QPRT, RARA, RBP1, RBPMS, RGS1, RGS17, RHOBTB3, RHOH, RNF19B, RPRD2, RUBCNL, SC5D, SCD, SCML1, SCNN1A, SCUBE2,
SDF2L1, SEC14L2, SEL1L3, SELE, SFN, SFRP4, SHB, SLA, SLC16A6, SLC20A1, SLC26A3, SLC39A4, SLC67A1, SLC75A1, SMYD3, SNX7, SORL1, SOX9, SPATS2L, SREBF1, SRPX, SSR4, STC1, STK10, TENT5A,
TGFB1, TGFB3, THBS4, TIMP3, TMEM164, TNIK, TNIP2, TPST1, TUBB2A, TUFT1, TXNL4B, UBE2J1, UPP1, VAT1, VCAM1, VEGFA, VEZF1, VPS37B, XBP1, ZBTB10, ZFPM2, ZNF331
